Organism: Homo sapiens
Source: Enrichr library LINCS L1000 Chem Pert
Set type: genes differentially expressed after treatment with a drug or compound
Resource: https://clue.io/

Up-regulated or higher (80):
- AAK1 (AP2 associated kinase 1)
- ACAT2 (acetyl-CoA acetyltransferase 2)
- ACTB (actin beta)
- ADAM22 (ADAM metallopeptidase domain 22)
- ADCY2 (adenylate cyclase 2)
- ADH5 (alcohol dehydrogenase 5 (class III), chi polypeptide)
- AK2 (adenylate kinase 2)
- ALDH9A1 (aldehyde dehydrogenase 9 family member A1)
- ALDOA (aldolase, fructose-bisphosphate A)
- ALDOC (aldolase, fructose-bisphosphate C)
- APMAP (adipocyte plasma membrane associated protein)
- ARL4C (ARF like GTPase 4C)
- ATP6V0E1 (ATPase H+ transporting V0 subunit e1)
- B4GALT1 (beta-1,4-galactosyltransferase 1)
- BHMT2 (betaine--homocysteine S-methyltransferase 2)
- BZW1 (basic leucine zipper and W2 domains 1)
- CAMSAP1 (calmodulin regulated spectrin associated protein 1)
- CCDC92 (coiled-coil domain containing 92)
- CCHCR1 (coiled-coil alpha-helical rod protein 1)
- CD3G (CD3 gamma subunit of T-cell receptor complex)
- CD4 (CD4 molecule)
- CDC14B (cell division cycle 14B)
- CDK17 (cyclin dependent kinase 17)
- CEP135 (centrosomal protein 135)
- CHCHD7 (coiled-coil-helix-coiled-coil-helix domain containing 7)
- CLEC1B (C-type lectin domain family 1 member B)
- CLN5 (CLN5 lysosomal BMP synthase)
- CNOT3 (CCR4-NOT transcription complex subunit 3)
- CNOT8 (CCR4-NOT transcription complex subunit 8)
- CRAT (carnitine O-acetyltransferase)
- CREM (cAMP responsive element modulator)
- CSGALNACT2 (chondroitin sulfate N-acetylgalactosaminyltransferase 2)
- CYP3A43 (cytochrome P450 family 3 subfamily A member 43)
- DDB2 (damage specific DNA binding protein 2)
- DDX27 (DEAD-box helicase 27)
- DNTTIP2 (deoxynucleotidyltransferase terminal interacting protein 2)
- EHD3 (EH domain containing 3)
- ENPP1 (ectonucleotide pyrophosphatase/phosphodiesterase 1)
- EYA2 (EYA transcriptional coactivator and phosphatase 2)
- FAIM (Fas apoptotic inhibitory molecule)
- FAM174B (family with sequence similarity 174 member B)
- FBXL12 (F-box and leucine rich repeat protein 12)
- FLJ42627 (uncharacterized LOC645644)
- FPGS (folylpolyglutamate synthase)
- FUBP1 (far upstream element binding protein 1)
- GAPDH (glyceraldehyde-3-phosphate dehydrogenase)
- GHR (growth hormone receptor)
- GJB5 (gap junction protein beta 5)
- HBS1L (HBS1 like translational GTPase)
- HDC (histidine decarboxylase)
- HES1 (hes family bHLH transcription factor 1)
- HLA-DRA (major histocompatibility complex, class II, DR alpha)
- HLF (HLF transcription factor, PAR bZIP family member)
- HLTF (helicase like transcription factor)
- IFI44L (interferon induced protein 44 like)
- IFNA2 (interferon alpha 2)
- KBTBD2 (kelch repeat and BTB domain containing 2)
- LDLR (low density lipoprotein receptor)
- LIMCH1 (LIM and calponin homology domains 1)
- MSX1 (msh homeobox 1)
- NALF2 (NALCN channel auxiliary factor 2)
- NQO2 (N-ribosyldihydronicotinamide:quinone dehydrogenase 2)
- NRTN (neurturin)
- PAIP1 (poly(A) binding protein interacting protein 1)
- PKP3 (plakophilin 3)
- PLXNA1 (plexin A1)
- PPIL2 (peptidylprolyl isomerase like 2)
- PPP2R5A (protein phosphatase 2 regulatory subunit B'alpha)
- PRNP (prion protein (Kanno blood group))
- PROM1 (prominin 1)
- RETREG2 (reticulophagy regulator family member 2)
- REX1BD (required for excision 1-B domain containing)
- ST6GAL1 (ST6 beta-galactoside alpha-2,6-sialyltransferase 1)
- TCF3 (transcription factor 3)
- TGFB2 (transforming growth factor beta 2)
- TLCD3A (TLC domain containing 3A)
- TM4SF1 (transmembrane 4 L six family member 1)
- TMEM230 (transmembrane protein 230)
- XIST (X inactive specific transcript)
- ZNF148 (zinc finger protein 148)

Down-regulated or lower (63):
AAGAB ABCA5 ADCK2 ANAPC5 APAF1 APEH ARHGAP28 ARHGDIB ASAP2 ASB1 ATP6V0A1 BCAR3 BHLHE40 BPHL CACNA1I CAPNS1 CCDC30 COIL COX7C DAXX DEFB1 DMP1 DNM1L DPP3 DPYD
DVL3 EGFR EPB41L1 FTSJ1 GFPT2 GNG5 GPATCH3 GYG2 HNRNPH2 IL12A ITGB5 KCNQ2 KPNB1 MAP3K4 MDN1 MPC1 MVB12B NOX1 NPM1 NPR1 NTRK2 OGT OXA1L OXCT1 PMAIP1
PPP4C PRKCI PTPRK RPN1 SCRN1 SEC23A SIGLEC8 SLC27A3 SPICE1 TAPBPL TFDP1 UBE3C ZNF365

Gene set: CPC006 EFO27 6H-tw 37-10.0
